Gene set: CPC005 VCAP 24H-phensuximide-10.0
Species: Homo sapiens
Database: Enrichr library LINCS L1000 Chem Pert
Set type: genes differentially expressed after treatment with a drug or compound
Resource: https://clue.io/

Up-regulated or higher (13):
ARHGAP12, CCDC92, CCL5, CLCNKB, CSK, DNAJB4, EHMT1, FN1, GPRASP3, NUBP2, NUP188, PDIA5, SPP1

Down-regulated or lower (10):
- CDT1 (chromatin licensing and DNA replication factor 1)
- APOC4 (apolipoprotein C4)
- DLEC1 (DLEC1 cilia and flagella associated protein)
- CTNNA1 (catenin alpha 1)
- ZNF821 (zinc finger protein 821)
- RADX (RPA1 related single stranded DNA binding protein, X-linked)
- NR4A3 (nuclear receptor subfamily 4 group A member 3)
- DPT (dermatopontin)
- NOS2 (nitric oxide synthase 2)
- LOC644450
